# Dissociating Inflammation Case Interleukin-17A GSE122305 1

Organism: Homo sapiens
Source: Enrichr library RNAseq Automatic GEO Signatures Human
Set type: genes differentially expressed between conditions of a GEO RNA-seq study

Up-regulated or higher (250):
IL1A, PDLIM4, RNF207, PANX2, PPP3CC, AGRN, G0S2, ITGB1P1, WIPF3, PDZRN3, APOBEC3G, GCH1, APOBEC3A, LAP3, CNTNAP1, RCSD1, PAPSS2, TRIM8, SLC7A2, EFHD2, MICALL2, IL17REL, TNFAIP3, DENND5A, IFNAR2,
C3, EBI3, BID, IRF1, PHLDA2, ZEB2, H2AC19, ARL2BP, GJB4, RELB, LAMB3, CTSS, TRAF1, TNFRSF6B, BIRC3, ANTXR2, KIRREL1, LRRC55, NCEH1, ADAM8, LPAR1, SELENOM, DEFB103A, WFDC2, MMP28,
ZNF697, USP13, ICAM1, CTSV, TAPBP, FDCSP, CXCL5, MSX2, CYP2S1, ST3GAL1, PTGES, NUB1, TTC9, DEFB4B, SQOR, SLC11A2, PDE4B, CXCL6, CAMK2A, CCDC71L, APOBEC3B, RHCG, NBN, NFKBIE, FNDC3B,
PDE4DIP, CRCT1, PLAT, MARCKS, LCE3D, RFX5, GPR37L1, ASS1, GPR137, TNFAIP6, PREX1, DEFB103B, MRGPRX3, SERPINB4, CAP2, ABCA3, RGS5, UBD, IL1B, SLC5A6, DDR2, RRAD, LSR, SLC9A7, NFKBIA,
ADAMTS4, BTN2A1, CD83, MEIS1, MPC2, ANKRD33B, WNT4, ELF3, PTPN5, CHI3L2, KYNU, SLC15A3, BMAL2, CDC20, OR2I1, APOL3, SLC44A4, CTC-360G5.8, CXCL1, NRP2, UXS1, BCAT1, DEFB4A, ATP1B1, NFKB2,
ACP2, MEI1, GPR39, PDPN, PPP4R4, IKBKE, CANT1, TRAF3, CLIC4, FRMD4A, ARK2C, CD82, SLC39A8, PSME2, OSGIN2, TBC1D9, EIF1B, AMPD3, POU2F2, SLC39A14, SLC43A2, SPRR2F, TMEM205, SDC4, IL1RN,
TRPA1, ATP13A3, AC234582.1, MT1M, NEFM, SCNN1D, TRAF2, PARP10, HSD11B1, PID1, AKR1B1, TYMP, MAP2K1, TNFAIP8, A4GALT, SLC22A4, MYO1B, IFI35, SPIB, MPZL1, GRAMD1A, AJAP1, HAPLN3, RAC2, TNFRSF10D,
B4GALT1, KLHL5, ADAP1, MYO3A, CCL2, TNFRSF10B, LAMA3, ZP4, NCF2, CCL5, SLC41A2, PSMB10, GBP4, IL15RA, IL1R2, SEMA3C, STRA6, OVOS2P, SIX5, TMEM171, PSME1, ITGB8, HBEGF, POMGNT1, SLC75A1,
NPHS1, MSC, TMEM132A, PI3, NFKB1, PRSS22, CD40, IL32, CCL20, PRDM8, PRXL2B, SELE, CCDC24, IFIH1, TNIP2, TNIP1, WTAP, SLFN5, VNN1, CCL19, TNFAIP2, PZP2P, SAMD14, CYP7B1, IRAK3,
ACHE, MUC1, SH3RF3, TRIM47, RP11-726G1.1, RIPK2, RPL39L, SOD2, SLC9B2, LPXN, ALDH1A3, ANXA5, ACSL4, CTD-2545M3.6, SERPINB2, DHRS9, LTB, DTX2, C1QTNF1, LAMC2, EPB41L3, TCIM, NINJ1, LRRC10B, SLC2A6

Down-regulated or lower (250):
ABCB11, ABI3, ABTB3, ADAM33, ADGRG3, ADH7, ADTRP, AFMID, AGT, AK5, AL513122.2, ALAD, ALDH1A1, ANGPTL2, ANK3, ANKRD35, APCDD1, APLNR, AQP1, ARPIN, ASGR2, ATG16L2, BCHE, BCO2, BTBD3,
CADM4, CAMKK1, CARNMT1, CCDC6, CCL14, CCL21, CD1D, CD248, CERS6, CHL1, CHP2, CHRNA9, CLCA2, CLEC2A, CLEC4F, CLEC4G, COL14A1, COL21A1, COL6A3, CRISP3, CSDC2, CSPG4P10, CYP2R1, DCT, DEPTOR,
DGCR5, DLG2, DNASE1, DNM1, DSTYK, EBPL, EDA, EDIL3, EEA1, EEF2K, EFEMP1, ELF5, ELL3, EML6, ENAH, ENPP2, EPB41, EPHB6, ERMP1, ETFRF1, ETV1, EXOC3L2, F2R, FAM13C, FAM171A2,
FAM182B, FBXW7, FFAR4, FGD2, FGD3, FLOT1, FLRT3, FLT1, FMO1, FNIP2, FOXF2, GABRD, GAL3ST4, GAMT, GARNL3, GIMAP6, GIMAP7, GLDN, GOLGA6L4, GPR155, GPR15LG, GPR27, GRAMD1B, GRAMD2A, GREM1,
HGF, HOMER2, HPS4, HSD11B2, HSPA2, HTR3A, IGFL2, IGSF10, INHBB, INPP5D, INPP5J, KBTBD11, KCNE4, KCNJ2, KCNN3, KCNQ1, KIAA0586, KIAA1671, KIF26B, KLHDC8B, KRT77, L2HGDH, LAMB4, LDB2, LNPK,
LRATD1, LRRC37A17P, LTB4R2, LYVE1, MAL2, MAP2, MAPT, MARCHF1, MBNL3, MCF2L, MDN1, MFAP2, MLIP, MNDA, MRPL15, MTCL1, MYH10, MYRFL, NFIA, NMNAT3, NOL8, NOTCH1, NOXA1, NPR3, NRBP2,
NREP, OLFML2A, OSBPL6, OTUD3, OXCT1, P2RY1, PCDHGB3, PGA3, PHYHD1, PHYHIP, PKP1, PLEKHA7, PLK2, PLVAP, PLXDC1, POSTN, POU2AF3, POU3F1, PPIP5K1, PPP1R3B, PROS1, PROX1, PRUNE2, PTPN21, RAMP3,
RAPGEF4, RND2, RNF125, RNF141, RNF144A, RP11-118B18.3, RP11-1223D19.6, RP11-1280N14.3, RP11-20I23.3, RP13-128O4.3, RUFY3, RUNDC3A, SCEL, SCPEP1, SELENOP, SEMA4G, SEMA6C, SERPINB12, SESN1, SESN3, SETBP1, SFTPD, SH3YL1, SKIC3, SLC16A10,
SLC16A14, SLC16A5, SLC23A1, SLC23A2, SLC26A2, SLC2A5, SLC39A6, SLC5A10, SLC6A11, SLC6A15, SLIT3, SOX2, SPACA9, SPRY1, SRGAP2, STARD9, SYNE2, SYTL5, TBC1D14, TC2N, TCEA3, TCN1, TFF3, TGFBI, TGM5,
THEM5, TLCD2, TMEM254, TMEM255B, TMEM260, TMEM35A, TMEM65, TRIM17, TRPM1, TUBB2A, TXNIP, UBASH3B, UNC13B, USH1G, UTRN, VAV3, VIPR1, XCR1, ZMYM3, ZNF260, ZNF273, ZNF521, ZNF704, ZNF815P, ZSCAN31

Study: GSE122305
